GSE59143 Pregnant Islet Mm Chip Islets
Homo sapiens, Enrichr library Diabetes Perturbations GEO 2022

Study: GSE59143
Set type: genes differentially expressed in disease samples or models against controls
Resource: https://appyters.maayanlab.cloud/#/Gene_Expression_T2D_Signatures

Up-regulated or higher (177):
AADAC ABCD2 ACAP1 ANP32E ARHGAP15 ARHGAP36 ARHGAP4 ARMCX5 ATXN1 BCO2 BIN2 BLOC1S3 BTG1 BTLA CCL17 CCL19 CCL22 CCL28 CCL5 CCL8 CCR2 CCR6 CCR7 CCR8 CD2
CD226 CD28 CD37 CD3D CD3G CD4 CD5 CD53 CD69 CD79A CD8A CFAP126 CHD7 CIRBP CLDN4 CORO1A CTLA4 CXCL10 CXCL9 CXCR4 CXCR5 CYP24A1 CYP2E1 CYTIP DAPL1
DDIT4 DDX3Y DEFB1 DGKA DNASE1L3 DOCK2 DYNLL2 ERBB2 ERRFI1 FOLH1 FUS GBP5 GIMAP4 GIMAP6 GIMAP7 GLUL GPR171 GPR174 GRAP2 GRIA2 GRK5 HAPLN1 HDAC6 HMGN3 HMGN5
HP HVCN1 ICOS IKZF3 IL12B IL1B IL2RB IL2RG IL7R INMT INPP4B IPCEF1 IRF1 ITGAL ITK KLHL27 KLHL6 KLRC1 KLRC2 KLRD1 KLRG1 KLRK1 KMO KYNU LAT
LCK LEF1 LGI1 LSP1 LTB LY6D MAOB MAP4K1 MARCKSL1 MCEMP1 MRPS33 MS4A1 NDST4 NKG7 NLRC5 NRSN1 OCIAD2 P2RY10 PCDH15 PCP4 PDCD1 PIGR PLCXD3 PLEKHA2 POFUT4
PTPN22 PTPRC PYY RASAL3 RASD1 RBM25 RGS1 RGS2 RGS4 RIT2 RNF141 SAXO6 SCEL SCIN SELL SERPINA7 SLA SLAMF6 SLAMF8 SLC13A1 SLC38A1 SLC4A10 SLC4A7 SPIB SRSF10
SSH2 STAP1 STARD6 STAT4 STK17B TAAR1 TAF1B TAT TCF7 TESPA1 THEMIS TMOD1 TNFSF10 TNIK TNR TRAF1 TRAF3IP3 TRIM13 TRIM5 TRIQK TRPS1 TSPAN15 TSPAN2 VAT1L VAV1
VSNL1 ZDHHC17
